Gene list: BRD-A22713669_BVT 948_MCF7_24.0_h_10.0_um
Species: Homo sapiens
Database: Harmonizome dataset LINCS L1000 CMAP Signatures of Differentially Expressed Genes for Small Molecules
Set type: small molecule perturbation
Association: gene-small molecule associations by differential expression of gene following small molecule perturbation
Measurement: gene expression by L1000 assay

Increased expression (44):
1060P11.3 AKR1B10 BTG2 CAST CBS CEMIP CHAC1 CYP4B1 FOSB FOXO3 GADD45A GADD45B GPX2 HMOX1 ID1 JUN KLF6 KLF7 MAFG MKNK2 N4BP2L2 NEAT1 NFKBIA PCK2 PKD1P1
PLEKHM1 PLIN2 QPCT RAP1GAP RELB RGCC SFTPA2 SFTPB SQSTM1 TES TRIB3 TSKU TXNRD1 UPP1 VAT1 VEGFA WARS1 ZFAND5 ZFP36

Decreased expression (33):
BASP1, BIRC5, CD36, CHRDL1, CP, DDX3Y, DLGAP5, EIF1AY, GNG11, GPX3, HEBP1, HSPB8, IFIT1, IRF8, KIF20A, LTF, MAP7, MPC2, NME4, POLE2, PTP4A2, RPS6KA1, SCGB2A2, SDC2, SLC1A3,
SLC39A6, SLC44A4, SLC4A4, SPON1, STMN1, SUB1, TENT5A, TNFSF10
